Organism: Homo sapiens
Source: CM4AI KOLF21J CRISPRi Gene Perturbation Atlas, Harmonizome

Up-regulated genes (241):
ACKR2, ADAM18, ADCY10, ADGRE3, ADGRG3, AIPL1, ALAS2, ALOX5AP, ALX4, ANXA8, APLN, APOC2, AQP7, ARMS2, ARSH, ART1, ASB12, ASGR2, ASPA, ATF6B, BRINP3, BSPH1, C11orf16, C1orf146, CA5A,
CAGE1, CALML6, CAMK1G, CAPS, CATSPER1, CBLN3, CCDC187, CCL3L3, CCR3, CCR6, CCR9, CDK20, CDKN2C, CEACAM5, CETP, CFAP184, CHRM1, CIB4, CIMIP4, CIROZ, CLDN34, CLDN6, CLEC14A, CLEC2A, CLPS,
CNST, CSNK2A2IP, CSRP1, CTAGE15, CXCL16, CXorf65, CYP26B1, CYP2A6, CYP2C19, CYP2D6, CYP4Z1, DAPP1, DCUN1D1, DNAH11, DRC5, DRD2, DUOX2, EBI3, EHF, ELOVL3, EPHX4, ERVV-1, FBF1, FBXO39, FBXO47,
FOXR1, FOXS1, FPR2, FSHR, FTH1, FUT6, GALNT5, GDNF, GFI1, GJA4, GJB4, GMFG, GOLGA6A, GOLGA8R, GOPC, GPR183, GPR33, GPR85, GRIA4, GRIN2C, GRINA, GTF2B, GUCY2D, H2BC3, HAPLN2,
HDAC3, HES2, HLA-G, HMGN1, HRCT1, HSPB9, IL17B, IL36R, INF2, ISL1, ISM2, ITGA11, KCNJ15, KCNRG, KLHDC7B, KLHL35, KRABD1, KRT15, KRT222, KRT80, LAIR1, LAMA4, LCN12, LGI1, LOC124904411,
LOC124905976, LRRC25, LRRK2, LURAP1L, LUZP4, MAGEB1, MAGEB2, MAJIN, MED14, MEP1A, METTL2B, MFAP5, MMEL1, MPDZ, MPIG6B, MRPL15, MUC13, MYH1, NEUROD1, NGB, NMUR2, NOBOX, NPFF, NR0B1, NR1H4,
NREP, ODAD3, OIT3, OR51M1, OR52N5, OR6C75, OSTF1, OTOP2, PABPC1L2A, PALMD, PAQR5, PATE1, PCDH8, PCDHGB4, PITX2, PKD2L1, PLA2G5, PLAG1, PODN, POTEJ, PPIH, PRL, PROP1, PRR20G, PRRX1,
PRSS21, PRSS33, PTGER4, PTGS2, RAB6D, RELT, RHOD, RIN2, RNASE6, ROPN1, RSPH1, S100A3, SAA1, SCGB2A1, SCGN, SETSIP, SHC2, SLC23A3, SLC25A23, SLC25A52, SLC32A1, SLC46A1, SLIT3, SNRPG, SOX18,
SPATA3, SPDYE6, SPINK14, SPINK9, SPNS2, SRGN, SRRM5, ST18, SUMO3, SYNGR1, TAS1R3, TAS2R46, TAS2R60, TBC1D1, THTPA, TLR4, TMEM121, TMPRSS15, TMPRSS7, TNFRSF4, TPPP, TRIM15, TRIP4, TRPM8, TTC16,
UCN, UGP2, UNC93A, UROC1, USP35, VAMP1, VCAM1, VKORC1, VSX1, WIF1, YIPF6, ZC3H12D, ZFP69B, ZFYVE9, ZNF575, ZNF831

Silenced gene: ZBED4
